Organism: Homo sapiens
Source: Enrichr library LINCS L1000 Chem Pert
Set type: genes differentially expressed after treatment with a drug or compound
Resource: https://clue.io/

Up-regulated or higher (37):
- AAGAB (alpha and gamma adaptin binding protein)
- ABCC8 (ATP binding cassette subfamily C member 8)
- ANXA11 (annexin A11)
- AQP1 (aquaporin 1 (Colton blood group))
- ASB4 (ankyrin repeat and SOCS box containing 4)
- CCND2 (cyclin D2)
- CD80 (CD80 molecule)
- CEP104 (centrosomal protein 104)
- CHIC2 (cysteine rich hydrophobic domain 2)
- CHMP6 (charged multivesicular body protein 6)
- CHRM2 (cholinergic receptor muscarinic 2)
- CNMD (chondromodulin)
- DAXX (death domain associated protein)
- DRAM1 (DNA damage regulated autophagy modulator 1)
- ELF5 (E74 like ETS transcription factor 5)
- FBXW10B (F-box and WD repeat domain containing 10B)
- GLP2R (glucagon like peptide 2 receptor)
- ITGA2B (integrin subunit alpha 2b)
- ITGB1BP1 (integrin subunit beta 1 binding protein 1)
- LYRM1 (LYR motif containing 1)
- MYL9 (myosin light chain 9)
- NPEPL1 (aminopeptidase like 1)
- NPRL3 (NPR3 like, GATOR1 complex subunit)
- ODR4 (odr-4 GPCR localization factor homolog)
- P4HA2 (prolyl 4-hydroxylase subunit alpha 2)
- PKLR (pyruvate kinase L/R)
- PTPN21 (protein tyrosine phosphatase non-receptor type 21)
- REEP4 (receptor accessory protein 4)
- RPA1 (replication protein A1)
- RREB1 (ras responsive element binding protein 1)
- SOS2 (SOS Ras/Rho guanine nucleotide exchange factor 2)
- SOX11 (SRY-box transcription factor 11)
- TAF1A (TATA-box binding protein associated factor, RNA polymerase I subunit A)
- TBC1D1 (TBC1 domain family member 1)
- TMCC1 (transmembrane and coiled-coil domain family 1)
- WNT7A (Wnt family member 7A)
- WSB2 (WD repeat and SOCS box containing 2)

Down-regulated or lower (26):
- RACK1 (receptor for activated C kinase 1)
- CXCR5 (C-X-C motif chemokine receptor 5)
- IKBKB (inhibitor of nuclear factor kappa B kinase subunit beta)
- MYO10 (myosin X)
- BMAL1 (basic helix-loop-helix ARNT like 1)
- CXCL2 (C-X-C motif chemokine ligand 2)
- B3GNT3 (UDP-GlcNAc:betaGal beta-1,3-N-acetylglucosaminyltransferase 3)
- ATP7A (ATPase copper transporting alpha)
- AKT1 (AKT serine/threonine kinase 1)
- CDKN2D (cyclin dependent kinase inhibitor 2D)
- NFX1 (nuclear transcription factor, X-box binding 1)
- IFNA14 (interferon alpha 14)
- HNRNPL (heterogeneous nuclear ribonucleoprotein L)
- SMARCA4 (SWI/SNF related BAF chromatin remodeling complex subunit ATPase 4)
- ARHGAP11A (Rho GTPase activating protein 11A)
- ACSF2 (acyl-CoA synthetase family member 2)
- ATP2A3 (ATPase sarcoplasmic/endoplasmic reticulum Ca2+ transporting 3)
- CRYZ (crystallin zeta)
- HIF3A (hypoxia inducible factor 3 subunit alpha)
- SPTAN1 (spectrin alpha, non-erythrocytic 1)
- GNG5 (G protein subunit gamma 5)
- ADM (adrenomedullin)
- PGRMC1 (progesterone receptor membrane component 1)
- LAIR1 (leukocyte associated immunoglobulin like receptor 1)
- BRAP (BRCA1 associated protein)
- KIAA0319L (KIAA0319 like)

Set: CPC011 VCAP 24H-formoterol-10.0
